Organism: Homo sapiens
Source: Enrichr library L1000 Kinase and GPCR Perturbations
Set type: genes differentially expressed after knockdown, knockout, mutation or overexpression of the named gene
Resource: https://clue.io/

Up-regulated or higher (300):
HPCAL4, CNTLN, CEACAM3, HK1, MLYCD, SOX14, TACR1, MT4, KDM5A, IKZF2, NECTIN1, IGKV1D-8, UBXN1, USP7, ZNF45, HNF4A, CNKSR2, ACSL6, SEMA4F, GIPR, TRIM62, ZFR2, MS4A2, PTPN6, MED8,
HS3ST3B1, CBL, MAP2K5, TTPAL, CDC25B, CACNG2, MIOS, GRN, RBMY2FP, SIGLEC9, CRYBA4, COLQ, SIGLEC5, WAPL, ABCB9, RPL19, KCNV2, BMP3, ERBB3, CXCR1, HFE, CCDC92, LGALS14, TRAPPC3, OR7A17,
RPS14P3, WDTC1, SPG21, KIR3DX1, ADNP, AGL, EML3, RPL37, NCK2, PFKFB4, SESN1, CXCR2, LILRA5, TPT1, S100A13, BPY2, ST3GAL5, SEC14L5, AGFG2, PACSIN3, SCTR, RPL39, ID2B, CHRND, RAE1,
CCT8L2, MYO7B, TLR6, HOXA6, PAPOLG, AKAP10, IQSEC2, GRIK2, JPH2, ALOXE3, LIPA, SCRN3, CCDC82, MYH15, CEACAM4, TECPR2, SLC24A2, KRT38, PRUNE1, IKBKE, PDE3A, GNAT3, SERPINA3, ZNF335, MGAT5,
AKAP6, TTC22, INPP4A, PTPN21, HOXA2, PPBPP2, TECTA, UBC, RYR2, KCNK7, EYA3, ATP8B3, STRN, CABP5, SEMA7A, EEF1G, CNOT4, NEUROG1, BTNL2, RPS24, CPEB3, CIITA, LIG4, C14ORF56, UNC93A,
NTN1, SIK2, RBBP9, KRTAP4-7, EXTL1, CDK19, SLC2A4, ARAP1, BTRC, ST20, CREBBP, SCAND2P, NUP188, KCNA2, VWA7, VSX1, BRF1, PLOD1, TMEM50A, INTS3, SLC6A5, GCGR, LINC01963, DOCK5, POLD4,
CHRM3, PPCDC, COL19A1, FKBP15, HOMER2, HEYL, CR1, RAB11FIP2, INKA2, ADGRE3, MAP4K2, LMO7, ARIH1, SYN3, MPIG6B, DDX42, TRHR, MPL, MINDY1, KRT35, KRT33B, ANAPC15, CEBPA, ZSCAN32, ALKBH1,
CAMK2A, DOP1A, RPS19, POU3F1, CACNA1E, GOLGA8G, NPVF, PDX1, ATP5MC1, RPS18, ASIC2, SLC35A1, OPRM1, PRCP, TUBB1, GPX5, SMAD5-AS1, DIAPH2-AS1, RMND5B, ACVR1B, LILRA1, PRKN, ETV3, MC2R, NOX3,
BBLN, ARHGAP1, BEST1, POM121L2, SPAG4, SYF2, LARP4B, PHF24, RPL28, SSTR1, CEP152, NEUROG3, ITGB3, PRDM10, GLRA1, P2RX2, ZNF200, OR7C2, KIF2C, RPL7A, HTR1D, SUOX, OR1A1, BUD31, CAPN11,
ELOA, PKIG, FOXN3-AS2, GRM5, DOK3, LOC100130741, HCRTR1, CCL16, RXFP3, RPS15, TMEM109, USP6NL, NME8, MRPL20, PAFAH2, RIN3, CHRNB1, LYPLA2P1, PCDH1, PROP1, TNNI3K, RPL41, NYX, TMSB10, APAF1,
NPAP1, MAGEC3, CFL1, XPA, SPTBN5, LRTM1, RPS16, FSCN2, C2CD2, GLP2R, SCAPER, SKIC8, PAFAH1B3, FPR2, TAS2R16, VNN2, LHCGR, NEU2, DENND2D, OPN1SW, NT5M, RPL32, TF, HERC2P3, ARHGEF11,
PCBD1, ALDOAP2, SIRT4, RPL23A, PRDM16, LIM2, KRTAP1-3, FOXN1, LINC01587, EPO, MSL3, FOXD3, NR6A1, PACS1, SPR, NOP14-AS1, SLC35H1, C1orf159, RPS23, CLEC1B, APOE, STAM2, MED18, ACOX1, NFYC

Down-regulated or lower (300):
BMP4, DRAP1, OR2H1, PYHIN1, RPL35A, C19orf73, IL10, MRPL12, TACR3, ANKMY1, TJAP1, PCDHGA1, LRRC37BP1, ADCY10, TMCO1, MAZ, TOP3B, ICMT, POFUT2, FLT4, LOXL1, DDX51, NASP, WDR55, ZNF778,
CEP135, CA5BP1, MTSS2, TMEM39A, MAGOH2P, ELAC1, DOC2A, CABIN1, RHBDD3, LOC100287590, IL17A, CROCCP3, ZNF460, GNGT1, KLF12, NRF1, PDE6B, PDGFB, LIG1, NPHP1, PPARD, NDUFAF5, SLC12A4, WDR46, CHAF1A,
TNFRSF4, PDE1B, SMG6, F2RL3, RAD51, IBTK, DNAI4, LOC100287483, PCK2, SMARCA5, SLC18A3, CSNK1E, ARHGAP4, RIC8A, IER3, OR2B6, RDH8, PELP1, ZNF324B, CMKLR1, TBX1, THAP11, ATP2B3, ZBTB24, CNGB1,
BIRC5, FNDC11, STAMBPL1, TAAR5, CHEK2, ZNF440, GRID2, IRS4, SIRT5, VPS28, SCLY, LOC100131298, ADCYAP1R1, PCYT1B, EXOSC1, HMGCR, CD6, DPY19L1P1, MSH3, GTSE1, KCNK5, AVPR2, MC5R, CDH8, PCDHGA10,
ARMCX4, MMP24, GTPBP1, PHF7, MCM4, ABCB8, TEX12, ARHGAP28, NCAPH2, MTHFD2, GYPE, SPAG8, RNPS1, TRMT9B, KCNC3, RPS27, POU6F2, KIF25-AS1, EZH2, NPY6RP, INSL5, GFOD3P, DVL2, ZNF821, RECQL5,
NF1, ADGB, EHMT2, DNPEP, RO60, CACNA1G, MCM3, HYDIN, ATXN3, ZNF135, LRFN4, LMNB2, CPSF1, IFT74, ABI2, PTDSS2, POU3F4, SPART, MAPKAPK5-AS1, KIF25, ATXN2L, ANP32CP, UBE2O, CA7, PCDHA9,
GPR137, VIPR2, ATG4B, NAG18, CEP250, OSBPL7, LBR, E2F1, IFT54, NUCB2, BRSK2, TRIP11, H4C6, CYP2A7P1, ARR3, ZC2HC1C, POLD1, MAPKAPK2, MEAK7, STK25, SPATA6L, CFDP1, LOC100131825, VPS53, HRH3,
GTF2A2, PYGO1, RLBP1, IFNA10, ACR, OCM2, AMELY, VEZF1, ZHX3, RPA1, DNAH9, MTHFR, DFFB, KIAA0753, IL21, MAU2, CRYBB2P1, SDHB, CEP131, NUP54, POLR2I, PCDHA2, VN1R1, ANKRD40, TMEM231,
TRMT44, FAM120C, PCDHGC3, LRRC14, PREX2, SYT13, CYLC1, MATR3, PRO2964, ZNF667, CLSPN, PLA2G2E, CAPN10, HTR5A, BTNL3, PACC1, MYBBP1A, ABCC10, KIAA1654, MRPL19, MZF1, SUMO2, GRIP2, RALA, IL3,
U2AF2, PCDHGA8, IL26, GPATCH1, MSH6, CSRP1, MCF2L-AS1, GGA2, LOC100507619, RPL9, CACNG5, RPS6KA6, ZNF639, PPP6R1, PRR34, RAB30, MTRF1L, PBOV1, JRK, DGCR8, PAX1, UCP1, RFC1, DCC, ILF3,
AVPR1A, GCNT4, RBM48, TIMELESS, PSG11, GNPDA1, RNH1, SLC52A1, CACYBP, CHEK1, FANCE, LRRN2, PURG, CFAP46, KRT36, CUL7, TNP2, FAM90A1, OBSCN, CBLN1, CDT1, FZR1, KRT84, SYPL1, ZNF391,
PIDD1, SEC24D, ITFG2, ZNF74, ZZEF1, KDM5C, LOC389906, WWOX, IKZF1, ZNF549, PHC3, MATN1, CFAP43, TEF, DNMT1, MYO9B, KEAP1, ABCD4, RBFOX2, INE1, PPP1R2C, LATS1, BUB1B, EWSR1, GABRA6

Set: MAPKAPK2 knockdown 96h HT29
